# CPC004 PC3 24H-epicatechin monogallate-10.0

Organism: Homo sapiens
Source: Enrichr library LINCS L1000 Chem Pert
Set type: genes differentially expressed after treatment with a drug or compound
Resource: https://clue.io/

Up-regulated or higher (27):
GABPB1 NPHP4 L1CAM DNAJB4 BAG3 KCND3 PPID GOLT1B ADARB1 CXCR4 ZWILCH PPP1R14B LAMB4 HIC2 PDGFRA IPO7 ITPR1 TRPM3 PTN ZFAND5 ITGA2 GCLC PTPN13 TBC1D1 ATP2B3
CRB1 IFT122

Down-regulated or lower (12):
DDX19A, CFAP298, CEP85, CPS1, CPS1-IT1, CYP2A7, GNL3L, DR1, BMP15, DEXI, CEP97, ARMCX6
